Organism: Homo sapiens
Source: Enrichr library LINCS L1000 Chem Pert
Set type: genes differentially expressed after treatment with a drug or compound
Resource: https://clue.io/

Up-regulated or higher (71):
ABCD1, ACAT2, AHCYL2, AKR1C2, ALMS1, ANAPC5, APBA1, APOF, ARIH1, ATAD2, ATP6V0A1, BAX, BBIP1, C1orf35, CALU, CCDC144A, CCND2, CD27, CD68, CDK10, CDK13, CLEC16A, CNOT8, COCH, COPZ2,
CPN2, DGKE, DMWD, ECEL1, ELK1, EMG1, EPHA3, EPOR, FBXO24, GALR2, GHR, GOLGB1, GRK5, HAX1, HUS1, IFI44L, IGFBP1, IL6ST, ISOC1, ITCH, ITGA8, KCNK7, KCTD14, MAP2K2, MEIS3P1,
MSX1, MTMR7, NBR1, NCR3, NEU2, NOX4, NPAS2, NPM1, NR0B1, NR0B2, PATJ, PIN1P1, PLS1, POGLUT2, PPFIBP2, RAB3GAP2, SLC17A7, TCP10L3, UTP14A, WWC2, ZNF492

Down-regulated or lower (60):
OXA1L, UBE2L6, MAPKAPK2, HFE, RBM6, NUS1P3, CTSD, XBP1, CSNK2A1, DNAJC4, CRYZ, CTNND1, AKR1C1, CD209, VAT1, ERAP2, JADE2, COL4A6, BICD2, ASIC2, BCR, TMCO1, SH3BP5, MNAT1, ACOT7,
RFX5, HILPDA, CHL1, FBN1, HOOK1, RECK, PHKB, ALX3, KLHL21, HEBP1, DMAC2L, CASP3, HLTF, AOX1, PKLR, BMP1, DOCK6, ACTR5, RUVBL1, ARL3, VAV3, SOX11, JPT2, EMC7, AQP1,
ADM, CALY, USP14, GPR137, DAXX, NIPSNAP1, APBB2, SMNDC1, ATP5F1D, CROCC

Gene list: CPC006 SW948 6H-vorinostat-10.0
